Genes Down-Regulated In HD Markers In Human Blood GSE1751
Mus musculus, Enrichr library HDSigDB Mouse 2021

Study: GSE1751
Set type: gene signatures collected for Huntington's disease research
Resource: https://www.hdinhd.org/

Genes (1213):
Pbxip1, Fbln1, Mlana, Calm2, Ica1, Mapkapk3, Chrna4, Sardh, Pde6g, Ak1, Elovl5, Vgll1, Srpx2, Grm4, Gm5414, Ehbp1l1, Sirt5, Nfic, Il2rg, Chac1, Unc45a, Zmiz2, Gnat1, Nrxn3, Dnm2,
Rgs16, Ank1, Timm10, Plod1, Gtf2h4, Dmpk, Rnd2, Gga3, Hdac5, Tle3, Dnajb2, Ift74, Rpl27a, Cox10, Cel, Fam174b, Evl, Bin1, Cnpy4, Actl7a, Nox1, Slc4a8, Ppp1r10, Ehd1, Zbtb7a,
Plagl2, Kcnj6, Aff2, Ciita, Sox1, Tmco6, Grb7, Ptpn1, Tcf25, Hr, Map4k1, Shisal1, Ap3d1, Myl9, Icam1, Gna11, Adam11, Crybb3, Hps1, Apba3, Mat1a, Cpne1, Sf1, Acox3, Ldlr,
Mgmt, Nudt7, Mmp9, Slc25a23, Hpd, Ajap1, Gart, Camk2a, Antxr1, Pla2g2a, Pcnx2, Dlec1, Ubap2l, Xab2, Aqp5, Tnpo3, Epha1, Flna, Fanci, Prf1, Neurod6, Fzd5, Kdm4d, Rpain, C8b,
Lzts1, Map7, Hbegf, Ankhd1, P3h2, Rpl14, Farsa, Arhgap44, Crmp1, Cdkl5, Six6, Myh11, Elf4, Pgap2, Pnpo, Obscn, Tbc1d2b, Tcp11, Tmprss5, Lrrc15, Neu3, Dhfr, Sox4, Dkc1, Eif3c,
Paqr6, Pde1c, Otc, St6galnac4, Map1b, Ift27, Sit1, Ctsb, Itgb5, Hdac11, Celsr2, Espl1, Phox2b, Fetub, Ggt1, Fermt2, Parvb, Calca, Dync1li2, Phf20, Lgi1, Gins4, Alox12, Serpinf2, Dnm3,
Csnk1e, Wdtc1, Sgca, Nle1, Hipk1, Heg1, Pnpla2, Sntb2, Nup93, Plin1, Ptgds, Ceacam2, Tln1, Sncaip, U2af2, Hgh1, Gucy1a2, Itga3, Ube2o, Npr1, Map2k3, Ppil2, Trex2, Cela3b, Arid1a,
Per2, Meak7, Abca2, Grik5, Myo7b, Mfge8, Nucks1, Cdh6, Elk1, Slc25a16, Erbb4, Ptgs1, Pacs2, Flnb, Mapk8ip3, Ap1m2, Atp2a3, Cacna1i, Nfat5, Ankrd2, Eef2kmt, Cyth3, Mid1ip1, Zmat4, Myh9,
Pla2g6, Cd3e, Elob, Myo6, Gp1bb, Sgsh, Ppp2r5a, Acot11, Timm23, Lmna, Nudc, Dnajc12, Tex11, Scgn, Gfod1, Arhgef4, Kif1c, Tff1, Hs6st1, Fads3, Pfkfb2, Runx3, Angpt2, Trim62, Ada,
Il18bp, Dhrs1, Thbs1, Guk1, Eda, Entpd6, Rab6b, Synj2, Cuedc1, Sorl1, Gmeb1, Mrc2, Dhps, Pcbp2, Srrm1, Map2k2, St8sia2, Ptger1, Smad9, Erg, Mepce, Adarb1, Fam110b, Hfe, Pdha1,
Ccdc198, C1ql1, Myo15b, Slc7a7, Slc25a37, Rps11, Mrps34, Lipc, Chmp6, Spc25, Rbp4, Kcnn3, Rgs6, Mbp, Sema6c, Atp6v1g2, Cald1, Dhx29, Pvalb, Ptpn18, Ap3b2, Mzf1, Tmprss11d, Prdx6, Insl3,
Mea1, Ucp3, Spmap2, Gpr22, Flad1, Bckdhb, Gmppb, Tmem63a, Ryr2, Specc1l, Gnao1, Gpd1, Usb1, Gria3, Cdc42ep4, Irf5, Itgb8, Mark2, Vsx1, Tubb4b, Tsr3, Ncln, Vdac3, Zcchc14, Ephb2,
Drd2, Aplnr, Ptgdr2, Mfap2, Csf1, Hes1, Prlr, Cited1, Actn4, Nrg1, Vps39, Mbd1, Dbn1, Rho, Gp1ba, Sephs1, Abcc3, Fbn1, Dnah2, Fen1, Zkscan3, Abcc2, Alpl, Tbx6, Amt,
Slc6a8, Abhd4, Wnt6, Sharpin, Cyp2e1, Capn9, Foxl1, Farp2, Cacng4, Bscl2, Pes1, Ube3a, Exosc4, Th, Copz2, Alk, P2rx1, Gngt1, Fxyd3, Sqstm1, Pde12, Plp1, Rapgefl1, Upf1, Renbp,
Cidea, Hyal1, Phactr4, Kcng1, Lyl1, Adam22, Tmem59l, Apc2, Camk2b, Trpm4, Lsm14b, Ptk2b, Abcf2, Slc39a7, Eif4ebp3, Nhlh1, Baiap3, Dhdds, Lypla2, Ptov1, Gas6, Ncor2, Nr1i3, Scn2b, Uqcrc1,
Lrrc17, Hoxc5, Calm3, Rims3, Eps8l1, Ptpn21, Itpr2, Ciz1, Cd79a, Acadl, Tecpr2, Brd4, Abcg1, Atrx, Afdn, Crybb1, Ykt6, Mapkbp1, Dspp, Rgs10, Dus1l, Fshr, Cgref1, Dcaf7, Esrrg,
Ttc3, Mgat3, Rnf6, Rusf1, Cck, Ighm, Gk2, Kcnk10, Nfib, Myf5, Ctnna2, Aak1, Ntrk2, Camk1, Cav3, Arhgef15, Myh4, Smcp, Erg28, Dip2c, Gnb3, Itpk1, Lmf1, Ddx19b, Thra,
Htr3a, Ino80b, Brpf1, Robo3, Lat2, Slc48a1, Scand1, Slc12a3, Caskin2, Bfsp1, Pxdn, Cacnb2, Klk1b3, Thap4, Smarcb1, Shc3, Rhog, Jarid2, Btbd18, Bche, Col11a2, Cnn1, Ankzf1, Med25, Alpi,
Erich1, Rnh1, Rpl10-ps3, Sergef, Prrg1, Gjc2, Mbd3, Ighg1, Sympk, Cdc25a, Map3k13, Large1, Sorbs3, Stip1, Insrr, Has1, Tbx4, Tfdp1, Zmym3, Dhx8, Scn4a, Srrm2, Esr1, Efna2, Cep104,
Uba1, Igfbp2, Dhodh, Mcam, H6pd, Cdk16, Sf3a2, Muc1, Slc35a2, Sik2, Fam3a, Jpt2, Mpp2, Emp3, Agfg2, Tecr, Apba1, Dapk2, Zmynd8, Pitpnm3, Septin5, Vipr2, Gcgr, Gatad2a, Elac2,
Tgfbrap1, Lilra5, Plch1, Gtpbp6, Vamp2, Pex11a, Cdc25c, Foxo3, Cd5l, Atp6v0c, Mllt10, Cryba2, Rpl37a, Rab8a, Prr36, Add2, Defa31, Tbrg4, Zyx, Pcdh12, Mxd4, Cbfb, Egfl7, Prpf19, Tep1,
Col7a1, Nelfe, Eya3, Trpm3, Pax9, Dio2, Eef1d, Hcfc1, Alx4, Sipa1l3, Ppp2r1a, Raly, Esrp2, Aldoa, Fam193b, Fzd9, Cc2d1a, Scamp4, Slc35d1, Hps4, Vgll4, Pqbp1, Man2c1, Sh3tc1, Maz,
Med16, Vegfb, Pnmt, Ccl1, Med22, Runx1, Parm1, Kif3c, Ogfr, Nrg2, Itih1, Nos2, Dpm2, Iqch, Fam149a, Fgf4, Slc10a2, Tesc, Calml3, Sec31b, Dlgap4, Gper1, Copg1, Plppr3, Golga2,
Tyr, Fras1, Cd74, Proz, Vwf, Htt, Spata20, Tssc4, Prkce, Aldh3b1, Plekhm1, Usp7, Grp, Sptlc3, Jmjd7, Best2, Slc26a1, Rnf5, Slitrk5, Pmel, Nrgn, Ptpro, Efna1, Kcnj5, Adam15,
Jund, Cd72, Bag6, Six1, B9d1, Bcr, Cluh, Slc16a8, Pitx1, Tpm2, Hcfc1r1, Wt1, Syde1, Ltbp3, Pdha2, Nf2, Dnaaf1, Dchs1, Fmo3, Col4a6, Ocrl, Hoxa1, Pigq, Taok2, Rnf216,
Ntm, Hdac6, Il36rn, Rxra, Magea6, Aqp4, Emd, Rarb, Zbtb17, Dxo, Wnt5b, Foxm1, Sh2d2a, Sarm1, Tie1, Mcm4, Gtpbp1, Spink2, Rnpepl1, Adrb3, Hoxd13, Gramd1b, Agap2, Arid3a, Scn11a,
Npvf, Sned1, Itgb4, Sik3, Nasp, Rtn2, Slc5a7, Kiss1, Armc9, Smarcd2, Fgfr4, Ncf1, Cherp, Cplx2, Stat5a, Srrt, Asap3, Lhx5, Klhl41, Cep250, Gcnt2, Bahcc1, Angptl2, Kcnab2, Arhgdia,
Thtpa, Etv1, Scnn1b, Smarca4, C2cd2l, Smpx, Speg, Crebbp, Muc5b, Sh3bgrl3, Ifna14, Adra2a, Gabrr2, Poll, Dzip1, Slc5a5, Gstm7, Ttc38, Sigirr, Mzb1, Plg, Ophn1, Gm2a, Med1, Cdk5r2,
Tbc1d9b, Hs3st1, Ccdc85c, Tcf3, Ranbp3, Wnt5a, Arpc4, Nckap1l, Plxna1, Rom1, Trmt61a, Sec16a, Gas1, Saa2, Phlpp1, Tnxb, Tfr2, Ece1, Ager, Ddx24, Adamts7, Ppme1, Nphs1, Pdgfa, Septin9,
Eln, Hyal4, Lrrc36, Adcy9, Prkd2, Ube3b, Ddx19a, Ptprb, Ap2s1, Ptbp3, Tedc2, Sgcd, Mafk, Rbms2, Ikbke, Rapgef2, Map9, Rac3, Adam5, Spint1, Ttc27, Celsr3, Tulp3, Neu2, Hk1,
Mta1, Smg9, Mrtfa, Adgrg1, Ccnk, Dnm1, Fkbp2, Sema4g, Cabp1, Gem, Dph2, Adgrv1, Kpna6, Cckbr, Hirip3, Fastk, Rnf24, Dusp26, Carm1, Notch3, Otub1, Ids, Ppt2, Actn2, Vps13d,
Cfb, Rundc3a, Pax4, Sphk2, Hapln2, Rbm10, Fmnl1, Fkbp5, Foxo1, Chpf, Akap1, E2f2, Ptprcap, Ssh1, Ccdc85b, Aqp6, Plcb2, Ucp2, Gpsm2, Kazald1, Plppr2, Rapgef3, Pou5f1, Maml3, Dixdc1,
Lrch4, Agxt, Lhx3, Jade2, Ankrd7, Shh, Ddx6, Hacl2, Sh2b2, Mmp14, Atp1a2, Eno1b, Tfam, Slc24a3, Slit3, Abcg2, Cblc, Samd4b, Lgi2, Wdr55, Csk, Nat9, Sdc3, Grina, Kif2c,
Lep, Arhgap35, Cdk13, Snrnp70, Spef1, Dot1l, Fmo2, Yipf2, Trmu, Tmem151b, Mrpl4, Prkaca, Gpr63, Stag3, Serpine1, Gdf11, Dctn1, Hspb8, Bmp4, Hand2, Ubap2, Pdx1, Txnrd2, Slc22a1, Nt5c,
Nanog, Ly6d, Prrc2c, Kif20a, Rpl5, Sod3, Septin8, Diaph1, Cntn6, Spag11b, Tspan1, Slc6a2, Trim15, Col6a2, Prg2, Ptcra, Ppdpf, Foxf2, Cltb, Rbm6, Mdc1, Elmo1, Syngr1, Kcnb1, Tcf7l2,
Mapre3, Mrpl12, Pgghg, Pak4, Depdc5, Abo, Gast, Pfn1, Dcakd, B4galt7, Comt, Acap1, Recql4, Pml, Taar2, Ptpn11, Col6a1, Myl10, Slc28a2b, Camk1g, Adora2a, Babam2, Taf1c, Hilpda, Slc43a1,
Atp1b4, Slc5a1, Wdr6, Cd248, Ttc22, Tra2b, Surf1, Aprt, Bmp8a, Cdkn3, Phldb1, Hpcal4, Prr5, Sox15, Klk5, Hdlbp, Mllt1, Tnnc1, Grn, Cenpn, Arhgap1, Mthfr, Sgcb, Acan, Ppil6,
Il3ra, Mycn, Fgd2, Tespa1, Tfap2a, Efna3, Id4, Exoc7, Cbx5, Pck1, Sema3e, Fbxo40, Pmch, Hoxa11, Insr, Kcnh2, Cabin1, Jak3, Ncoa1, Nsg2, Ache, Pgls, Gmppa, Ascc2, Ezr,
Rtl8a, Tbl3, Ecsit, Calb2, Rhobtb2, Pdzd2, Plxnb2, Ifrd2, Dennd2a, Prl, Naaladl1, Rad51, Mtf1, Rhag, Eva1b, Aco2, Grin1, Trim28, Exosc2, Tpp1, Ryr3, Dlg3, Timp3, Cdkn2c, Pcm1,
Ptdss2, Pabpn1, Nqo1, Pten, Ssh3, Zp2, Phf7, Ndst1, Ess2, Gata2, Wwox, Cd22, Creb3l1, Cebpd, Hemk1, Ilf3, H2ab2, Rpl38, Rfx1, Ddx49, Rgs4, Lbx1, Eloa, Ints5, Rtel1,
Snapc2, Pax5, Sncg, Rph3a, B3gnt4, Tal1, Rwdd2a, Wwc2, Plcg1, Syngr3, Aqp3, Ap4m1, Pspn, Calr, Slc27a2, Wbp2, Notch1, Clu, Mertk, Acacb, Fzd8, Dusp4, Msh6, Allc, Slc6a6,
Slc19a1, Khsrp, Ccnl2, Fbxo41, Prph, Plvap, Gcat, Rab38, Actr1a, Capn3, Smg7, Pou3f2, Tdrd12, Enpp1, Fbxo21, Hus1, Dtx3, Pold2, Ahcyl1, Sh3d19, Nlk, Rsu1, Jrk, Zhx3, Marchf2,
Srgap2, Praf2, Celsr1, Sh3bp1, Espn, Dscc1, Rbm38, Sox12, Tnpo2, Tbc1d22a, Apoe, Pard3, Anxa6, Cacna1g, Csdc2, Hgfac, Dnpep, Ruvbl2, Dgkq, Tenm4, Kmt2a, Hras, Mtap, Dock6, Slc35g2,
Nos1, Cd151, Lama2, Upk3a, Mpdz, Kat6b, G6pc3, Npas2, Eef1akmt2, Septin6, Birc5, Chrna3, Matn1, Rpl28, Cacna1a, Psca, Ddx51, Kcnd3, Smarcd1, Nusap1, Sirpa, Pgm5, Nr2f2, Mlxip, Ltbp4,
Clcn7, Igf1r, Bcl2l1, Tjp3, Rgs11, Lrfn4, Ddx28, Foxe3, Zbtb40, Cldn18, Coro7, Sgsm2, Cox5b, Grk2, Dipk2b, Kng2, Gpr135, Slc4a2, Spaca1, Kir3dl1, F5, Lsp1, Pbx2, Blmh, Rplp2-ps1,
Golim4, Gabra3, Ptger3, Emx1, Nipsnap1, Ehhadh, Cdkn1c, Map3k9, Odf2, Snw1, Adnp2, Map3k11, Gstm2, Ppy, Tgfb1, Hoxa9, Brf1, Edil3, Acaca, Rnf41, Ppp1r1a, Gpr45, Runx1t1, Mboat7, Nprl3,
Jph2, Trpm2, Mpi, Crybg2, Sftpd, Pygb, Rhod, Arg2, Rad23a, Stc2, Abcg4, Rbmxl2, Tgm2, Akap4, Crebzf, Cdon, Iqcc, Klf5, Edn3, Hes2, Plch2, Lcmt2, Piwil2, Pik3c2b, Aldh1a2,
Pdlim7, Acrv1, Cyp1b1, Slc17a9, Rprd2, Cnot9, Adgb, Acvr1b, Nlrx1, Cd5, Aimp2, Dkk2, Abcb8, Cflar, Hoxd3, Sptan1, C4b, Larp1, Lmtk2, Adamtsl2, Csrp3, Lrp12, Fkbp8, Stra6, Gpm6b,
Pla2g4b, Ppp1r37, Tax1bp3, Wdr18, Tdg, Sftpc, Map1s, Fars2, Cacna1f, Hoxd10, Sapcd1, Zic4, Htr1d
